Gene set: LJP006 BT20 3H-JW-7-24-1-1.11
Species: Homo sapiens
Database: Enrichr library LINCS L1000 Chem Pert
Set type: genes differentially expressed after treatment with a drug or compound
Resource: https://clue.io/

Up-regulated or higher (27):
- AGTR1 (angiotensin II receptor type 1)
- ALDH1A1 (aldehyde dehydrogenase 1 family member A1)
- AMIGO2 (adhesion molecule with Ig like domain 2)
- APOA1 (apolipoprotein A1)
- APOD (apolipoprotein D)
- AZGP1 (alpha-2-glycoprotein 1, zinc-binding)
- BLNK (B cell linker)
- CAST (calpastatin)
- CCN2 (cellular communication network factor 2)
- CDKN1C (cyclin dependent kinase inhibitor 1C)
- DLK1 (delta like non-canonical Notch ligand 1)
- DUSP6 (dual specificity phosphatase 6)
- FBN2 (fibrillin 2)
- GDF15 (growth differentiation factor 15)
- HDGFL3 (HDGF like 3)
- KRT23 (keratin 23)
- LEF1 (lymphoid enhancer binding factor 1)
- LGR5 (leucine rich repeat containing G protein-coupled receptor 5)
- MME (membrane metalloendopeptidase)
- MTSS1 (MTSS I-BAR domain containing 1)
- OSBPL10 (oxysterol binding protein like 10)
- PAX5 (paired box 5)
- PEG10 (paternally expressed 10)
- SERPINB9 (serpin family B member 9)
- SLC19A2 (solute carrier family 19 member 2)
- TXNIP (thioredoxin interacting protein)
- WLS (Wnt ligand secretion mediator)

Down-regulated or lower (17):
ABCG2, CXCL5, EPHX1, FCER1A, GPM6B, HEATR1, LCN2, LY6D, NQO1, PPP2R5E, RGS1, S100A7, S100A9, SET, SLC4A4, SLPI, TPBG
